BRD-K98731749_-666_MCF7_6.0_h_10.0_um
Homo sapiens, Harmonizome dataset LINCS L1000 CMAP Signatures of Differentially Expressed Genes for Small Molecules

Set type: small molecule perturbation
Association: gene-small molecule associations by differential expression of gene following small molecule perturbation
Measurement: gene expression by L1000 assay

Increased expression (54):
- MAGEA3 (MAGE family member A3)
- AKR1C3 (aldo-keto reductase family 1 member C3)
- LTF (lactotransferrin)
- CD24 (CD24 molecule)
- MAGEA6 (MAGE family member A6)
- DHCR24 (24-dehydrocholesterol reductase)
- INSIG1 (insulin induced gene 1)
- IDI1 (isopentenyl-diphosphate delta isomerase 1)
- DUSP4 (dual specificity phosphatase 4)
- CYB5A (cytochrome b5 type A)
- S100P (S100 calcium binding protein P)
- SLPI (secretory leukocyte peptidase inhibitor)
- AKR1C1 (aldo-keto reductase family 1 member C1)
- DHCR7 (7-dehydrocholesterol reductase)
- PHGDH (phosphoglycerate dehydrogenase)
- AQP3 (aquaporin 3 (Gill blood group))
- AKR1C2 (aldo-keto reductase family 1 member C2)
- HMGCS1 (3-hydroxy-3-methylglutaryl-CoA synthase 1)
- SQLE (squalene epoxidase)
- DCN (decorin)
- TXNIP (thioredoxin interacting protein)
- FADS1 (fatty acid desaturase 1)
- STC2 (stanniocalcin 2)
- KRT23 (keratin 23)
- BHLHE40 (basic helix-loop-helix family member e40)
- TMT1A (thiol methyltransferase 1A)
- NFIL3 (nuclear factor, interleukin 3 regulated)
- ABHD4 (abhydrolase domain containing 4, N-acyl phospholipase B)
- SCD (stearoyl-CoA desaturase)
- YBX3 (Y-box binding protein 3)
- MSMO1 (methylsterol monooxygenase 1)
- ASNS (asparagine synthetase (glutamine-hydrolyzing))
- PTGES (prostaglandin E synthase)
- SLC1A4 (solute carrier family 1 member 4)
- TMEM45A (transmembrane protein 45A)
- EIF5 (eukaryotic translation initiation factor 5)
- KRT17 (keratin 17)
- XBP1 (X-box binding protein 1)
- DHRS2 (dehydrogenase/reductase 2)
- CYP51A1 (cytochrome P450 family 51 subfamily A member 1)
- SLC7A11 (solute carrier family 7 member 11)
- TIMP1 (TIMP metallopeptidase inhibitor 1)
- LDLR (low density lipoprotein receptor)
- TBC1D9 (TBC1 domain family member 9)
- KRT15 (keratin 15)
- MYC (MYC proto-oncogene, bHLH transcription factor)
- ME1 (malic enzyme 1)
- 1060P11.3
- CCNG2 (cyclin G2)
- CDKN1C (cyclin dependent kinase inhibitor 1C)
- TSC22D3 (TSC22 domain family member 3)
- DDIT4 (DNA damage inducible transcript 4)
- HMGB2 (high mobility group box 2)
- PCK2 (phosphoenolpyruvate carboxykinase 2, mitochondrial)

Decreased expression (21):
CD14, SPINK2, G3BP1, MUC2, TUBB2A, PRKACB, IGFBP7, TOX3, FABP1, CPE, CD44, GPRASP1, CANT1, JMJD6, PTGER4, DUOX2, HSPH1, PCK1, TMEM158, EFNB2, CADM1
